Hnf1a (DataSet_11_056)
Mus musculus, KnockTF

Method: differential expression after knockdown or knockout of a transcription factor or cofactor; direction is not given

Most changed genes, in the source's order (500):
Ugt2b5 Ugt2a3 Tinag Mptx1 Tmed6 Slc25a45 Akr1c13 Ugt2b36 Guca2b Akr1c12 Aadac Cyp2c68 Slc5a4b Ggt1 Fabp1 Slc13a1 Tm4sf4 Guca2a Afp Golt1a Vwa1 H2-Q2 Pbld2 Rgn Slc5a12
1810065E05Rik Amn Akr1c19 Lct Slc5a9 Mtmr11 Adipoq Mbl2 Fabp6 Ear3 Cyp2c55 Ndrg1 Slc19a3 Sox6 Slc23a1 Pla2g2a Fcgrt Ugt2b35 Slc25a36 Akr1b8 Dpep1 Fam151a Mgat4c Cyp2d26 Ddc
Glud1 Mep1a Reg1 Cyp3a11 Tfpi2 Slc51b Abcb1a Cyp3a25 Apoc2 Lgals6 Ckb Areg Ubd Ctdspl Cubn Ghrl Hsd17b13 Pla2g5 Slc5a4a Prlr Tcea3 Aplp1 Hsd17b6 Lpar3 Cytip
Slc41a2 Naaladl1 Degs1l Steap1 Abcg8 Sox13 Slc37a4 Osbpl1a Anxa13 Slc47a1 Aqp1 Gstt1 Sucnr1 Bcl2l15 Cyp2d10 Reg3a Pir Ido1 Akr1c14 Dao Ugt2b34 G6pc1 Sgk1 Nherf4 Tmem117
Slc34a2 Hdhd3 Psat1 Naip5 Ces2a Exph5 Fgf1 Otop3 Smpx Slc22a1 Pbld1 Cd38 Ankrd37 Aqp7 C4bp Cyp3a13 Upb1 Fras1 Rab37 Gsta4 Edn1 Plcxd2 Hspa1a Flrt2 Hpx
Cyp1a1 Sowahb Abcc3 Pipox Ntn4 Lect2 Sqle Nfil3 Tmem252 Rtn4rl1 Pdk4 Coxfa4l3 Hgfac Mcpt1 Slc7a9 Cyp4f16 Farp2 Pparg Tfrc Chac1 Slc52a3 Gng11 Acsm5 Saa1 Gstm3
Ddx56 Slc6a20a Nt5e Ephx1 Gc Mcpt2 Abhd3 Sgms2 Vopp1 Ces2g Hspa1b Hs3st1 Rhobtb3 Usp2 Prss12 Cfap144 Tstd1 Gpr108 Sgk2 Asns Fam3b Nqo1 Sst Bok Agr3
Ddit4 Gjb1 Ccl20 Atxn1 Gpr39 Bmp8a H2-Q10 Amph Hmgcs2 Gcnt3 Reg3g Hip1r Spsb4 Vnn1 Cyp2j13 Cpm Cyp2u1 Ctsc Crlf2 Oasl1 Txnip Gpr151 Igfbp3 Alb Tasl2
Mthfd2 Pcbd1 Ces1c Slc7a5 Ifi27l2b Acta1 Arg2 St3gal4 Mfsd2a Mertk H2-T13 4933405D12Rik Srebf1 Cndp1 Grb7 Tmem37 Fam171a1 Slc39a5 Adsl AI506816 Aldh4a1 Socs3 Me1 Egln3 Tmem144
Ccl24 Per2 Per1 Kcnj13 Slc16a6 Plscr1 Dbp Slc22a7 Kctd14 S100g Dnajb3 Anpep Apoa4 Hpgds Lpl Il15 Rbp2 Foxa1 Zfp871 Ces1f Ca13 Golim4 Sult1c2 Tc2n Tcf23
Glyctk Arg1 Cat Spmip3 Nts Btg1 Chgb Mreg Chic1 Scoc Tmt1a2 Ptk6 Rnase4 Acer1 Mtx3 Rhou Maob Sesn3 Chka Ambp Cyp51 Fga Tmt1a Dpp4 Iapp
Lclat1 Slitrk6 Npc1l1 Asic5 Acot12 Gimap1 Fmo1 S100a14 Fgg Mycbpap Ppm1j Ogn Ace Rnf167 Got1 Apoa2 Abcg5 Oplah Steap2 Ca3 Gadd45g Cited2 Itih3 Ddah1 Apoc1
Cox6b2 Pdk3 Dusp6 Dmp1 Serpina3k Cdo1 Nap1l5 Aldh1a7 Cyp2f2 Scg5 Slc26a3 Adh6a Agmat Fam13a Clec2e Meis2 Lpin2 Grina Gclc Plekhh1 Hpd Paqr4 Ypel2 Fah Sowaha
Irs2 Gip Atf5 Tmem140 Alad Pon1 Mcoln3 Svip Lactb2 Slc27a2 Cnp Kcnu1 Gk5 Mxi1 Il33 Tvp23a Abat Pax8 Hemgn Slco2a1 Mia2 Nampt Mtrr Prss30 Hamp
C2 Nipal2 Slc5a8 Ctsh Hoxb5 Acsl3 Gsr Pxdc1 Otud1 Camk2n1 Gm1123 Ly96 Oasl2 Sap30 Pdp2 Bet1 Nupr1 Acot1 Ccl28 Snap29 Mtm1 Gnmt Nudt5 Cyp2j9 B3gnt6
Bkgd Kif11 Dhrs1 Nek3 Myrfl Pdia2 Vip Agt Pgap1 Ptprg Sgpp1 Slc30a10 Hspb6 Sult1b1 Aldoc Mesp1 Thnsl2 Gdpd2 Trpa1 Plin4 Slc36a1 Rnase1 Hcn1 Cyp4f13 Crebrf
Mug1 Gas6 Dhfr Pnp Itih4 Mat1a Fmo5 Ip6k2 L2hgdh Cdkn3 Prom1 Slc15a1 Rbp7 Hsd11b2 Oas1a Hexb Plekhm3 2210016L21Rik Bmp2 Grb14 Inpp4a Usp12 Gdpd5 Pde7a Pmaip1
Ncoa7 Far2 Fbxl5 Lgalsl Abca1 Ang Acat2 Psph Scd1 Tmem135 Cpn2 Prorsd1 B4galnt4 Dab1 Slc35d1 Gmppb 1700097N02Rik Elf1 2610005L07Rik Sord B3galnt1 Flna Rdh16 Ift172 Tspan1
Ldhb Adamts15 Irx3 Slc46a1 Rasgrf2 Slc25a15 Pcp4 Hsph1 Aldh1a2 Tgm2 Cldn8 Sema4g Cirbp Ghr Cyp2c29 Actg2 Il18 Sfxn1 Appl2 Ppm1n Olfm4 Tmod4 Mmp9 Epdr1 Cpb2
Cyp17a1 Ube2c Fzd4 Hspb1 Aldh8a1 D630039A03Rik Stk10 Plk3 Plb1 Pyy Cldn2 Gpx2 Cd36 Fabp4 Pycr1 Cfd Cachd1 H2-Ab1 Neat1 Ces2b Gstm1 Mgst2 Cnn1 Ltv1 Cep55
